Organism: Homo sapiens
Source: Enrichr library LINCS L1000 Chem Pert Consensus Sigs
Set type: genes differentially expressed after treatment with a drug or compound
Resource: https://maayanlab.cloud/sigcom-lincs/#/Download

Up-regulated or higher (244):
ABCA8 ABCG1 ACAT1 ACE2 ADGRG6 ADIRF AGTR1 AK1 ALDH1A2 ANOS1 ANXA11 ANXA3 AOC1 AOPEP AQP1 ARG1 ARHGAP6 ARHGDIB ARPC1B ASB9 ASL ATP10B ATP6V0D1 ATP8A1 ATXN10
AVPI1 BCHE BGN BMP2 BMP6 BPI C5 C7 CASP7 CAVIN2 CCN2 CD1A CD1C CD1E CD9 CDA CDC42EP3 CEACAM1 CEACAM5 CEACAM6 CEACAM7 CHGB CIAPIN1 CKB CLC
CLCA1 CLDN1 CNN1 COG2 COL2A1 COL4A3 COPS7A CPE CPS1 CRELD2 CSRP1 CTPS1 CTSW CXCL6 CYFIP2 CYTL1 DACH1 DCXR DESI1 DHRS11 DLC1 DNAJC9 EEF1A2 EMCN EPB41L4B
EPHX2 ERG FA2H FABP1 FANCL FAXDC2 FIS1 FKBP10 FLNA FOSL2 FXYD2 FXYD6 GNMT GRB14 GREB1 GRWD1 GSTA4 HAT1 HBEGF HERC6 HGD HPGD HPN HSD11B2 HSD17B6
HSPB8 HYAL1 IFI35 IFI44 IFI44L IFIT1 IGFBP1 IGFBP4 IL33R IMPDH2 INHBA ISG15 KAZN LGALS3BP LTBP3 MALL MCM5 MICALL2 MISP MLPH MMP7 MMRN1 MPRIP MS4A12 MUC2
MX1 MX2 MYH11 MYLK MYO5C NBL1 NCOR2 NEBL NETO2 NFATC3 NFKB1 NID1 NKX2-1 NME4 NPM3 NR1H2 NR4A1 NR4A2 OAS1 OAS2 OAS3 OASL ODC1 OGDHL OGN
OLFM4 PBX3 PCCB PCP4 PDE9A PDLIM4 PHB2 PLA2G2A PLAC8 PLCH1 PLEKHA1 PLK1 PLN PLP1 PLS1 POLD2 PON1 PON3 PPP2R3C PRG2 PRKCA PRMT1 PRSS3 PTGER2 PTP4A1
QDPR QPCT RAB5C RAMP1 RGCC RGS4 RGS5 RHBDF1 RHOF RNASE1 RPIA RPS4Y1 RSAD2 S100P SCO2 SEMA3B SFTPA2 SFTPB SFTPD SH2B3 SH3BGRL3 SHB SIK1 SLC1A1 SLC22A3
SLC26A3 SLC27A2 SLC34A2 SLC3A1 SLC6A14 SNRNP25 SOSTDC1 SPAG6 SPEN SPR SRGN SRM STUB1 STX1A SUZ12 TAGLN TAL1 TARP TCF21 TCIM TENT5A TESC TFF1 TFPI2 TGFBR2
TGM2 THBS1 TM4SF1 TMPRSS2 TSPAN4 TSPAN8 TUBB3 UBE2G2 UNC13B USH1C USP18 VCAM1 VDAC1 WWTR1 XPO7 XRCC6 XYLT1 ZG16 ZNF331

Down-regulated or lower (246):
ABHD4, ACKR3, ACOT13, ADAM9, ADH5, ADM, AGAP1, AK4, AKR1C3, ALDH3B2, ANGPTL2, ANK2, ARHGAP12, ARHGAP32, ARMCX3, ARMCX6, ASPH, ATF3, BHLHE41, BID, BTG1, BTG2, C3, CA12, CALML3,
CALML5, CALR, CAPN2, CASP3, CASP8, CBLB, CD163, CD36, CD44, CD53, CDK14, CDKN1A, CEBPB, CERS6, CHI3L1, CHN1, CHST2, CLCA2, CLTC, CNIH4, CRABP2, CSRP2, CSTA, CTNNB1, CTSB,
CTSV, CXCL13, CYP1B1, DAB2, DDIT3, DDIT4, DEPTOR, DNAJB9, DUSP10, EGLN3, EIF5, ELP1, EVI2A, EYA2, F13A1, F3, FABP7, FBN2, FEZ2, FGF13, FN1, FTH1, G0S2, GALNT3, GATM,
GBP2, GFAP, GLUL, GNA15, GOLIM4, GPM6B, GPRC5B, HACD3, HDAC9, HEBP2, HECA, HERPUD1, HILPDA, HMGCS1, HMOX1, HS3ST3A1, HSDL2, HSPA1A, IDH1, IER2, IGFBP5, IL7R, INSIG1, ITM2A, KCTD3,
KDM3A, KLHL24, KRT14, KRT15, KRT23, KRT5, KYNU, LBH, LEF1, LIMA1, LMO4, LOX, LPAR1, LRIG1, LTF, LY96, MAGEA12, MAGEA3, MAGEA6, MAPT, MKNK2, MME, MMP9, MPHOSPH6, MREG,
MSMO1, MSX1, MT1F, MT1G, MT1H, MT1HL1, MT1X, MT2A, MT3, MXRA5, NDRG1, NELL2, NEU1, NHERF1, NOL8, NPC1, NQO1, NRCAM, NRN1, NTS, NUPR1, OLFML2B, OPTN, PAIP1, PBXIP1,
PDE4DIP, PDGFRA, PDP1, PDZD2, PERP, PFDN4, PHF20, PHYH, PI3, PIK3R1, PITX1, PLAAT3, PLAAT4, PLAGL1, PLBD1, PLCB1, PLEKHJ1, PLIN2, PLOD2, PLSCR3, PLXDC1, PLXNC1, PPL, PRDX2, PTCH1,
PTN, PTPRZ1, RAB29, RAB33A, RAB9A, RABGAP1L, RAP2A, RCBTB1, REXO2, RFX5, RND3, RPS27L, RRAGD, S100A7, S100A8, S100A9, SAP30, SCARB2, SCGB2A2, SCN3A, SEL1L, SEPHS2, SERPINB5, SLC1A3, SLC38A1,
SLC38A6, SLC39A14, SLN, SLPI, SMYD2, SOD2, SSPN, STAU1, TCEA1, TCEAL9, TIMM8B, TIMM9, TM9SF3, TMED5, TMOD1, TMT1A, TOX, TP53BP2, TP63, TRAM1, TRIO, TRPS1, TTC9, TWIST1, TXN,
TXNIP, UCP2, VEGFA, VPS13B, VPS72, VSIG4, VTCN1, WIPF1, WNT5A, XBP1, XPOT, ZBTB38, ZFAND5, ZFP36L2, ZIC1, ZNF146, ZNF189, ZNF395, ZNF586, ZNF91, ZNF93

Gene set: SEW-00445
